# Lipoic acid_NCI-H2030

Organism: Homo sapiens
Source: Harmonizome dataset Tahoe Therapeutics Tahoe 100M Perturbation Atlas
Set type: drug perturbation
Association: gene-drug perturbation associations by differential expression of gene following drug perturbation
Measurement: gene expression by RNA-seq

Lipoic acid perturbation in NCI-H2030 cell line (Tahoe Therapeutics)

Increased expression (100):
- FTH1 (ferritin heavy chain 1)
- HSPA5 (heat shock protein family A (Hsp70) member 5)
- TMSB10 (thymosin beta 10)
- PM20D1 (peptidase M20 domain containing 1)
- HSP90B1 (heat shock protein 90 beta family member 1)
- VIM (vimentin)
- HSP90AA1 (heat shock protein 90 alpha family class A member 1)
- P4HB (prolyl 4-hydroxylase subunit beta)
- FTL (ferritin light chain)
- IGF2 (insulin like growth factor 2)
- SMOC1 (SPARC related modular calcium binding 1)
- IGFBP3 (insulin like growth factor binding protein 3)
- ELL2 (elongation factor for RNA polymerase II 2)
- DYNC1H1 (dynein cytoplasmic 1 heavy chain 1)
- CMIP (c-Maf inducing protein)
- CITED2 (Cbp/p300 interacting transactivator with ED-rich tail 2)
- ANKRD11 (ankyrin repeat domain 11)
- LDHA (lactate dehydrogenase A)
- NFAT5 (nuclear factor of activated T cells 5)
- ARIH1 (ariadne RBR E3 ubiquitin protein ligase 1)
- PABPC1 (poly(A) binding protein cytoplasmic 1)
- COPA (coat protein complex I subunit alpha)
- HERC4 (HECT and RLD domain containing E3 ubiquitin protein ligase 4)
- EEF2 (eukaryotic translation elongation factor 2)
- PCBP2 (poly(rC) binding protein 2)
- ASH1L (ASH1 like histone lysine methyltransferase)
- PITPNC1 (phosphatidylinositol transfer protein cytoplasmic 1)
- ZSWIM6 (zinc finger SWIM-type containing 6)
- AGAP1 (ArfGAP with GTPase domain, ankyrin repeat and PH domain 1)
- BASP1 (brain abundant membrane attached signal protein 1)
- ATF6 (activating transcription factor 6)
- PFN1 (profilin 1)
- CALR (calreticulin)
- POLR2A (RNA polymerase II subunit A)
- KYNU (kynureninase)
- GAPDH (glyceraldehyde-3-phosphate dehydrogenase)
- PDE10A (phosphodiesterase 10A)
- RBM39 (RNA binding motif protein 39)
- AHNAK (AHNAK nucleoprotein)
- NPAS2 (neuronal PAS domain protein 2)
- NF1 (neurofibromin 1)
- GFPT1 (glutamine--fructose-6-phosphate transaminase 1)
- AGO2 (argonaute RISC catalytic component 2)
- GCLC (glutamate-cysteine ligase catalytic subunit)
- BIRC6 (baculoviral IAP repeat containing 6)
- SPIDR (scaffold protein involved in DNA repair)
- EPAS1 (endothelial PAS domain protein 1)
- UBASH3B (ubiquitin associated and SH3 domain containing B)
- MAP4K3 (mitogen-activated protein kinase kinase kinase kinase 3)
- APLP2 (amyloid beta precursor like protein 2)
- CTBP2 (C-terminal binding protein 2)
- LARP4B (La ribonucleoprotein 4B)
- CYTH1 (cytohesin 1)
- VDAC1 (voltage dependent anion channel 1)
- GRB10 (growth factor receptor bound protein 10)
- CAMKMT (calmodulin-lysine N-methyltransferase)
- USP36 (ubiquitin specific peptidase 36)
- ZFAND3 (zinc finger AN1-type containing 3)
- PDIA3 (protein disulfide isomerase family A member 3)
- PCNX4 (pecanex 4)
- SIPA1L1 (signal induced proliferation associated 1 like 1)
- PTPRJ (protein tyrosine phosphatase receptor type J)
- BDP1 (BDP1 general transcription factor IIIB subunit)
- EGFR (epidermal growth factor receptor)
- PMEPA1 (prostate transmembrane protein, androgen induced 1)
- NEDD4 (NEDD4 E3 ubiquitin protein ligase)
- CNOT1 (CCR4-NOT transcription complex subunit 1)
- MYO1E (myosin IE)
- PRKCE (protein kinase C epsilon)
- RAB1A (RAB1A, member RAS oncogene family)
- FLNB (filamin B)
- FGA (fibrinogen alpha chain)
- WAC (WW domain containing adaptor with coiled-coil)
- STRN3 (striatin 3)
- LRRFIP1 (LRR binding FLII interacting protein 1)
- HIVEP2 (HIVEP zinc finger 2)
- NRG1 (neuregulin 1)
- RPTOR (regulatory associated protein of MTOR complex 1)
- INTS6 (integrator complex subunit 6)
- EXT1 (exostosin glycosyltransferase 1)
- BCAR3 (BCAR3 adaptor protein, NSP family member)
- EXOC6B (exocyst complex component 6B)
- HLA-A (major histocompatibility complex, class I, A)
- H1-0 (H1.0 linker histone)
- SEL1L (SEL1L adaptor subunit of SYVN1 ubiquitin ligase)
- SH3KBP1 (SH3 domain containing kinase binding protein 1)
- UBR3 (ubiquitin protein ligase E3 component n-recognin 3)
- HYOU1 (hypoxia up-regulated 1)
- RBM5 (RNA binding motif protein 5)
- EYA2 (EYA transcriptional coactivator and phosphatase 2)
- MAML3 (mastermind like transcriptional coactivator 3)
- TANC2 (tetratricopeptide repeat, ankyrin repeat and coiled-coil containing 2)
- GBE1 (1,4-alpha-glucan branching enzyme 1)
- PUM2 (pumilio RNA binding family member 2)
- USP53 (ubiquitin specific peptidase 53)
- HMGA2 (high mobility group AT-hook 2)
- GLG1 (golgi glycoprotein 1)
- PACS1 (phosphofurin acidic cluster sorting protein 1)
- CABIN1 (calcineurin binding protein 1)
- RBM6 (RNA binding motif protein 6)

Decreased expression (100):
GRAMD1B TM4SF1 TFPI2 RPS2 NPM1 TXNRD1 ITGB1 ROBO2 PTMA RTN4 TPM3 PFDN2 MT2A SLC2A3 CALM2 RPL19 IER3 DENND4A HSPA8 ASPH NAMPT RPS12 RPL4 AKAP12 PTP4A1
TOP2A APP THSD4 YBX3 AP2B1 TFPI RPS8 RPS25 HSP90AB1 RPL7 TPT1 DGKD KIF5B HNRNPU ETS1 MCL1 RPL3 EIF1 NR4A2 RAD21 RPS6 EIF3H WDR43 BCLAF1 S100A6
CCL2 ACTG1 ADGRG6 RPS4Y1 CYP24A1 ZNF292 ARPP19 DLGAP5 RPS27A BNIP3L QKI GOLT1B HDAC9 RPL37A UPP1 CAMTA1 RPL17-C18orf32 RPS7 YWHAZ SUB1 RFWD3 ITGA2 ARL5B COXFA4L3 EGR1
NCAPD2 BABAM2 CBX5 SQSTM1 USP3 PPP2R2A CCT5 RPL23 NCEH1 HNRNPA2B1 NAV3 DNAJC5 IMMP2L CXCL8 SMAD3 RPS18 TPM4 CFLAR RSPO3 PSMA7 SLC38A1 NEDD4L CLTC RPL5 ECT2
